# LJP007 PC3 24H-sutent-3.33

Organism: Homo sapiens
Source: Enrichr library LINCS L1000 Chem Pert
Set type: genes differentially expressed after treatment with a drug or compound
Resource: https://clue.io/

Up-regulated or higher (32):
AGR2, AREG, ATP1B3, BPHL, CASK, CHEK2, COCH, CRABP1, CXCL10, DNAJC12, ENPP2, EPS8, HPRT1, IDO1, LOC100272216, LUM, LXN, MT1G, MT1H, MT1X, PIK3C2B, PIK3R1, PTGDS, RARRES1, SKAP2,
SKIC8, SQOR, TFPI, TSPAN13, TUBB2B, UCHL1, ZNF721

Down-regulated or lower (27):
ADCY9 CAMSAP2 CARHSP1 CD36 CDC42EP3 CES1 CX3CR1 DACT1 EFEMP1 FABP4 FGFR3 FXYD6 ID4 IFRD2 KLK8 KRT23 LAPTM4B MEF2A PDE2A PNMA2 RBP4 RNASE6 SCGB2A2 SPON1 VCAN
WNT5A ZNF395
